Organism: Homo sapiens
Source: Harmonizome dataset Carcinogenome Chemical Perturbation Carcinogenicity Signatures
Set type: small molecule perturbation
Association: gene-small molecule perturbation associations by differential expression of gene following small molecule perturbation
Measurement: gene expression by L1000 assay

Increased expression (2):
BLTP2, GNA15

Decreased expression (8):
- DIPK1A (divergent protein kinase domain 1A)
- CXADR (CXADR cell adhesion molecule)
- MT1X (metallothionein 1X)
- MAFF (MAF bZIP transcription factor F)
- TFRC (transferrin receptor)
- SUPV3L1 (Suv3 like RNA helicase)
- OSBPL10 (oxysterol binding protein like 10)
- MLF2 (myeloid leukemia factor 2)

Gene set: CRCGN015_HEPG2_48H:L16
2,3-dibromo-1-propanol 100.8 um perturbation at 48 h in HEPG2 (Carcinogenome)
